Gene set: MMP17
Species: Homo sapiens
Database: Harmonizome dataset LINCS L1000 CMAP CRISPR Knockout Consensus Signatures
Description: matrix metallopeptidase 17 (membrane-inserted). Proteins of the matrix metalloproteinase (MMP) family are involved in the breakdown of extracellular matrix in normal physiological processes, such as embryonic development, reproduction, and tissue remodeling, as well as in disease processes, such as arthritis and metastasis. Most MMP's are secreted as inactive proproteins which are activated when cleaved by extracellular proteinases. The protein encoded by this gene is considered a member of the membrane-type MMP (MT-MMP) subfamily. However, this protein is unique among the MT-MMP's in that it is a GPI-anchored protein rather than a transmembrane protein. The protein activates MMP-2 by cleavage. [provided by RefSeq, Jul 2008] (NCBI Entrez Gene Database, 4326)
Link: https://ncbi.nlm.nih.gov/gene/4326
Set type: gene perturbation
Association: gene-gene associations by differential expression of gene A following perturbation of gene B
Measurement: gene expression by L1000 assay

Increased expression (250):
XIC, PAK1, SLIT2, PDGFD, SPINK1, DACH1, SCNN1A, TENT5A, IMPA2, MECOM, ETS2, CEACAM6, HOXB6, GSTP1, TMEM176B, F2RL1, MCL1, CXCL14, AGR2, GAB2, EMX2, NFATC3, FBP1, SCGB2A1, SPINK2,
CRK, ABHD4, ENPP2, C7, PBX3, EXOC5, GALNT6, LRRC17, MET, ALDH3A2, AAMDC, NKX2-1, SULT1C2, BEX1, DUSP4, ALDH1A2, XPO7, GSTA1, FOLR1, TLCD3A, MUC4, ZDHHC11, MPZL2, AOC1, GDE1,
LPCAT1, CLIC5, ESR1, TLR4, RGS5, CLEC11A, MYO6, HNMT, UTRN, CFI, NECTIN3, RETREG1, TSPAN8, CA2, CPE, ERBB4, ANO1, BST2, MGLL, KHDRBS3, DAPK1, PPP2R5E, HACD3, RNASE1, HPGD,
MSX1, SLC2A10, F2R, SRSF1, HIPK3, FADD, COL4A3, GTF2I, PNMA2, IFI44L, PODXL, MXRA5, ANXA3, RCAN2, EIF4G1, PAWR, TFEC, HPN, SFTPC, SMC1A, MSLN, NELL1, STOM, PRSS23, ARHGEF3,
RBM47, CYFIP2, TOX, LRRFIP1, GNAS, SELENOP, RAB11FIP1, TWSG1, SHC1, ABCB1, SNTB1, NDNF, NDRG1, CDKN1A, SYT17, ID2, HOXB2, FZD5, TNS3, BHMT2, CFTR, ASRGL1, NID1, DKK3, ERG,
OLFM4, MED1, RPH3AL, FBLN5, LMAN1, PHACTR2, SOX17, ZMAT3, CBX1, RGL1, AHCYL1, NDUFS6, EFNA1, SFTPB, IFIT3, PRDX2, CCNA2, RPS6KA3, SEL1L3, ITGAL, CCN2, SIX1, CYP2B6, SC5D, CD81,
MAN1A1, CLNS1A, DKK2, TGFBR2, EIF4H, FBN1, TFF3, TMPRSS4, DNAJA3, DPYD, NRGN, CD1D, PEA15, SPATS2L, PKP2, FLNB, CEACAM5, SERPINB8, TRIM22, YIPF5, CDS1, SEC62, ENSA, CPD, NNT,
CCL14, RPP14, RAPGEF5, ARHGAP44, STX3, PTPRB, AMOTL2, CDC50A, CAMK1, NEAT1, GLO1, CDA, CTSV, AFG3L2, HIP1, CXADR, SHMT1, PLAT, C4BPA, PTN, CASP7, GOLM1, ADAR, CD302, S100A2,
TNFRSF10B, RFC2, KPNB1, IL6ST, MVP, GUSBP3, DEFB1, AHCYL2, EPAS1, COPA, TSC22D2, GSTA4, CPVL, TOX3, ADAMTSL3, ARSL, GATA6, FGFR1, CACNA2D2, MX2, GNS, FOXO4, TRIO, KLF5, PRSS8,
SYT1, ANXA6, LGALS4, TMSB15A, ZNF22, SPRY1, PPP1CA, GAREM1, CAVIN2, RBM23, CRABP2, MYO5C, DCTN4, PGAM1, SERPINB6, COL14A1, BMP2, KDR, THY1, APLP2, KLF4, ITGB7, ACTN4, TACC1, CANX

Decreased expression (249):
EIF5A, RPS4Y1, KRT19, LTF, PCNA, MAGEA3, LXN, CXCL5, CSTA, KRT23, HNRNPL, CXCL8, CYP1B1, MT1X, RELB, IKBKE, TMEM158, DHDDS, SLC5A6, BID, NTS, LYZ, TRIB2, PIP, MMP9,
TFRC, NNMT, BCL2A1, SNCA, TGFBI, BAMBI, PDE4DIP, IFI6, CHI3L2, PPP1R1A, CYBA, VCAM1, PDLIM3, RPA3, RELN, WWOX, KDM5D, LPAR6, TRIM29, POSTN, F3, CD83, CHP1, S100P, LUM,
GSDME, CTNNB1, NID2, MYBPC1, SERPINF1, ZIC1, RB1, CHGB, PRR7, TBXA2R, KYNU, MMP7, NIBAN1, STK10, CROCCP2, SPIB, EEF1A2, CEPT1, COL6A3, SLC25A14, EFHC1, NUSAP1, ALOX5, RGS10, SERPINA3,
MLF1, F12, KLF9, H1-2, PRAME, ASNS, STEAP1, CA8, QPCT, SLC24A3, S100B, DCT, MAD2L1, MT1F, SAT1, TBC1D31, POLB, INSM1, GRB7, BCAS2, ATP1A2, MCAM, SNCAIP, ALDH3A1, HMGN4,
UGCG, C3, CBFA2T3, FASN, CTSK, GALC, EIF1AY, LSM6, PPP3R1, SRGN, CXCL13, TM4SF4, TBC1D15, PLIN1, RTN2, LEF1, TNC, SERPINE2, RTN1, HBD, FXR1, PON2, ELOVL6, ITGAV, HSPB7,
MMD, ZNF331, UCHL3, RUBCNL, MTCL1, HAT1, PPP1R2, ZMYM2, JAG1, DUSP5, BBX, GAD1, ZHX2, CENPU, PLGRKT, FTH1, SLC7A5, SOX9, TPM2, HIRA, ASS1, TRPS1, ALG5, PMP22, SCD5,
SORBS1, BUB3, PAQR3, GYPC, COL6A2, DLK1, EAPP, RRM2, NPAS2, LINC00339, MT1G, GPM6B, CSF2RB, DRC9, NUP54, MSMB, RARRES1, DLEU1, MYO1C, TM4SF1, MT2A, SQLE, ADAMDEC1, NTRK2, PRKACB,
CCNB2, DNAJC6, RFC5, MB, SLC11A2, PRIM1, FXYD5, UST, GABRP, EMP3, CD7, DCP2, CYBB, NAB1, NBL1, TSPYL5, KRT14, IPO13, BTF3P11, CRYAB, IFT25, NUTF2, NUP37, PFN2, TARDBP,
MAPT, COMMD3, SMYD3, TSPO, FCER1G, RCBTB2, CEMIP, STEAP3, TMEM231, MXRA8, POLR2D, MBOAT7, TIMP4, PPBP, OPHN1, CALML5, VRK2, ZFAND1, PRG2, ADARB1, BCAS3, SLN, ITGB3BP, CMPK1, COL1A2,
PDCD10, DSCC1, GSTO1, MT3, PPT2, OGFRL1, DERA, TULP4, GINS1, TUBB2A, RFC3, WSB2, CCNF, TESC, FOXC1, HGS, CUTA, RFC4, HCRT, ACTR6, PTTG1, GYG1, MICALL2, SCN3A
